Organism: Homo sapiens
Source: Enrichr library LINCS L1000 Chem Pert
Set type: genes differentially expressed after treatment with a drug or compound
Resource: https://clue.io/

Up-regulated or higher (93):
- ABCB9 (ATP binding cassette subfamily B member 9)
- ABHD4 (abhydrolase domain containing 4, N-acyl phospholipase B)
- ACSF2 (acyl-CoA synthetase family member 2)
- ADRA1A (adrenoceptor alpha 1A)
- AGRN (agrin)
- ALDOB (aldolase, fructose-bisphosphate B)
- AMZ2 (archaelysin family metallopeptidase 2)
- ASRGL1 (asparaginase and isoaspartyl peptidase 1)
- ATG4B (autophagy related 4B cysteine peptidase)
- ATG5 (autophagy related 5)
- AURKA (aurora kinase A)
- BBLN (bublin coiled coil protein)
- BSPRY (B-box and SPRY domain containing)
- C11ORF48
- C5 (complement C5)
- C6orf62 (chromosome 6 open reading frame 62)
- CAT (catalase)
- CCDC144A (coiled-coil domain containing 144A)
- CCL25 (C-C motif chemokine ligand 25)
- CCND1 (cyclin D1)
- CD320 (CD320 molecule)
- CDHR1 (cadherin related family member 1)
- CENPC (centromere protein C)
- CFAP410 (cilia and flagella associated protein 410)
- CFHR4 (complement factor H related 4)
- CFP (complement factor properdin)
- CHST5 (carbohydrate sulfotransferase 5)
- CNTN1 (contactin 1)
- CRTAP (cartilage associated protein)
- CSF1 (colony stimulating factor 1)
- CTF1 (cardiotrophin 1)
- CYP2W1 (cytochrome P450 family 2 subfamily W member 1)
- DAPK1 (death associated protein kinase 1)
- DECR2 (2,4-dienoyl-CoA reductase 2)
- DHX9 (DExH-box helicase 9)
- DICER1 (dicer 1, ribonuclease III)
- DIMT1 (DIM1 rRNA methyltransferase and ribosome maturation factor)
- DTL (denticleless E3 ubiquitin protein ligase adapter)
- DUSP26 (dual specificity phosphatase 26)
- DVL1 (dishevelled segment polarity protein 1)
- EML3 (EMAP like 3)
- ENSA (endosulfine alpha)
- EPAS1 (endothelial PAS domain protein 1)
- EPCIP (exosomal polycystin 1 interacting protein)
- EPN2 (epsin 2)
- EPS15 (epidermal growth factor receptor pathway substrate 15)
- ERLIN1 (ER lipid raft associated 1)
- FRS3 (fibroblast growth factor receptor substrate 3)
- GAPDH (glyceraldehyde-3-phosphate dehydrogenase)
- GDI2 (GDP dissociation inhibitor 2)
- GLO1 (glyoxalase I)
- GLOD4 (glyoxalase domain containing 4)
- GRID2 (glutamate ionotropic receptor delta type subunit 2)
- H1-10 (H1.10 linker histone)
- HSP90B1 (heat shock protein 90 beta family member 1)
- IFNA2 (interferon alpha 2)
- IFNGR1 (interferon gamma receptor 1)
- IGHM (immunoglobulin heavy constant mu)
- IL16 (interleukin 16)
- IL17RC (interleukin 17 receptor C)
- INVS (inversin)
- ITSN1 (intersectin 1)
- JUN (Jun proto-oncogene, AP-1 transcription factor subunit)
- KHSRP (KH-type splicing regulatory protein)
- MAGOHB (mago homolog B, exon junction complex subunit)
- MAPKAPK5-AS1 (MAPKAPK5 antisense RNA 1)
- MAPRE3 (microtubule associated protein RP/EB family member 3)
- MELK (maternal embryonic leucine zipper kinase)
- MNAT1 (MNAT1 component of CDK activating kinase)
- MPC2 (mitochondrial pyruvate carrier 2)
- NCKAP1 (NCK associated protein 1)
- NR0B1 (nuclear receptor subfamily 0 group B member 1)
- NR0B2 (nuclear receptor subfamily 0 group B member 2)
- NREP (neuronal regeneration related protein)
- OPCML (opioid binding protein/cell adhesion molecule like)
- OSER1 (oxidative stress responsive serine rich 1)
- PGGHG (protein-glucosylgalactosylhydroxylysine glucosidase)
- PHGDH (phosphoglycerate dehydrogenase)
- PKP3 (plakophilin 3)
- PLS1 (plastin 1)
- POLD4 (DNA polymerase delta 4, accessory subunit)
- POLG2 (DNA polymerase gamma 2, accessory subunit)
- PSG3 (pregnancy specific beta-1-glycoprotein 3)
- PTK2B (protein tyrosine kinase 2 beta)
- RALBP1 (ralA binding protein 1)
- RITA1 (RBPJ interacting and tubulin associated 1)
- RNF34 (ring finger protein 34)
- RPA2 (replication protein A2)
- SMNDC1 (survival motor neuron domain containing 1)
- STIMATE (STIM activating enhancer)
- TADA3 (transcriptional adaptor 3)
- VEGFA (vascular endothelial growth factor A)
- ZNF586 (zinc finger protein 586)

Down-regulated or lower (62):
- ACSBG1 (acyl-CoA synthetase bubblegum family member 1)
- ADAMTS7 (ADAM metallopeptidase with thrombospondin type 1 motif 7)
- ADCY2 (adenylate cyclase 2)
- AICDA (activation induced cytidine deaminase)
- ALDH18A1 (aldehyde dehydrogenase 18 family member A1)
- ALDH4A1 (aldehyde dehydrogenase 4 family member A1)
- AMDHD2 (amidohydrolase domain containing 2)
- ANO10 (anoctamin 10)
- APPBP2 (amyloid beta precursor protein binding protein 2)
- ARHGAP32 (Rho GTPase activating protein 32)
- ASF1B (anti-silencing function 1B histone chaperone)
- ATP9A (ATPase phospholipid transporting 9A)
- ATXN2L (ataxin 2 like)
- BABAM2 (BRISC and BRCA1 A complex member 2)
- BIN3 (bridging integrator 3)
- CA14 (carbonic anhydrase 14)
- CALU (calumenin)
- CARMIL1 (capping protein regulator and myosin 1 linker 1)
- CCDC33 (coiled-coil domain containing 33)
- CCDC40 (coiled-coil domain 40 molecular ruler complex subunit)
- CCHCR1 (coiled-coil alpha-helical rod protein 1)
- CDC14B (cell division cycle 14B)
- CDC25B (cell division cycle 25B)
- CDK5RAP3 (CDK5 regulatory subunit associated protein 3)
- CNOT4 (CCR4-NOT transcription complex subunit 4)
- CSGALNACT2 (chondroitin sulfate N-acetylgalactosaminyltransferase 2)
- DCP1A (decapping mRNA 1A)
- DKFZP434A062 (uncharacterized LOC26102)
- DKK3 (dickkopf Wnt signaling pathway inhibitor 3)
- DPP3 (dipeptidyl peptidase 3)
- EFCAB11 (EF-hand calcium binding domain 11)
- EHD4 (EH domain containing 4)
- ENPP1 (ectonucleotide pyrophosphatase/phosphodiesterase 1)
- EPAS1 (endothelial PAS domain protein 1)
- FGFR1 (fibroblast growth factor receptor 1)
- GCLC (glutamate-cysteine ligase catalytic subunit)
- GP2 (glycoprotein 2)
- HEG1 (heart development protein with EGF like domains 1)
- HLA-DRA (major histocompatibility complex, class II, DR alpha)
- HUNK (hormonally up-regulated Neu-associated kinase)
- HUS1 (HUS1 checkpoint clamp component)
- ID4 (inhibitor of DNA binding 4)
- ITGB4 (integrin subunit beta 4)
- ITPR1 (inositol 1,4,5-trisphosphate receptor type 1)
- KAZN (kazrin, periplakin interacting protein)
- KCNJ16 (potassium inwardly rectifying channel subfamily J member 16)
- KIAA0509
- LAMA2 (laminin subunit alpha 2)
- LDAH (lipid droplet associated hydrolase)
- LILRB3 (leukocyte immunoglobulin like receptor B3)
- METRN (meteorin, glial cell differentiation regulator)
- NPY4R (neuropeptide Y receptor Y4)
- NR1H2 (nuclear receptor subfamily 1 group H member 2)
- NRIP3 (nuclear receptor interacting protein 3)
- PPP1R17 (protein phosphatase 1 regulatory subunit 17)
- PSMB10 (proteasome 20S subunit beta 10)
- PTPRF (protein tyrosine phosphatase receptor type F)
- ST8SIA3 (ST8 alpha-N-acetyl-neuraminide alpha-2,8-sialyltransferase 3)
- TCF12 (transcription factor 12)
- ZNF821 (zinc finger protein 821)
- ZNF83 (zinc finger protein 83)
- ZNF862 (zinc finger protein 862)

Gene list: CPC012 A375 6H-geldanamycin-10.0
